Set: CPC018 SKB 24H-ch 55-10.0
Species: Homo sapiens
Database: Enrichr library LINCS L1000 Chem Pert
Set type: genes differentially expressed after treatment with a drug or compound
Resource: https://clue.io/

Up-regulated or higher (99):
- NR0B2 (nuclear receptor subfamily 0 group B member 2)
- ZKSCAN5 (zinc finger with KRAB and SCAN domains 5)
- MBNL2 (muscleblind like splicing regulator 2)
- SYNGR3 (synaptogyrin 3)
- CD81 (CD81 molecule)
- DICER1 (dicer 1, ribonuclease III)
- BNC2 (basonuclin zinc finger protein 2)
- ERBB3 (erb-b2 receptor tyrosine kinase 3)
- IGHM (immunoglobulin heavy constant mu)
- ABCA1 (ATP binding cassette subfamily A member 1)
- BNIP3L (BCL2 interacting protein 3 like)
- ADRA1A (adrenoceptor alpha 1A)
- ITPR2 (inositol 1,4,5-trisphosphate receptor type 2)
- RPS6KA1 (ribosomal protein S6 kinase A1)
- FAM13A (family with sequence similarity 13 member A)
- NPC1 (NPC intracellular cholesterol transporter 1)
- EP300 (EP300 lysine acetyltransferase)
- AKAP9 (A-kinase anchoring protein 9)
- ADD3 (adducin 3)
- ABAT (4-aminobutyrate aminotransferase)
- GLRA3 (glycine receptor alpha 3)
- DDX18 (DEAD-box helicase 18)
- CDK4 (cyclin dependent kinase 4)
- EFNA3 (ephrin A3)
- APOBEC3G (apolipoprotein B mRNA editing enzyme catalytic subunit 3G)
- CACNA1D (calcium voltage-gated channel subunit alpha1 D)
- FAM184A (family with sequence similarity 184 member A)
- AMZ2 (archaelysin family metallopeptidase 2)
- MSH6 (mutS homolog 6)
- ALDOB (aldolase, fructose-bisphosphate B)
- IQGAP1 (IQ motif containing GTPase activating protein 1)
- ACTG1 (actin gamma 1)
- NR0B1 (nuclear receptor subfamily 0 group B member 1)
- DTNB (dystrobrevin beta)
- ANXA2P1 (annexin A2 pseudogene 1)
- CD84 (CD84 molecule)
- ANKRD12 (ankyrin repeat domain 12)
- SH3BP5 (SH3 domain binding protein 5)
- UBE3B (ubiquitin protein ligase E3B)
- HSPH1 (heat shock protein family H (Hsp110) member 1)
- NQO2 (N-ribosyldihydronicotinamide:quinone dehydrogenase 2)
- MLLT11 (MLLT11 transcription factor 7 cofactor)
- CALY (calcyon neuron specific vesicular protein)
- ALG8 (ALG8 alpha-1,3-glucosyltransferase)
- ANKRD36BP2 (ankyrin repeat domain 36B pseudogene 2)
- NR4A2 (nuclear receptor subfamily 4 group A member 2)
- LHPP (phospholysine phosphohistidine inorganic pyrophosphate phosphatase)
- ERGIC3 (ERGIC and golgi 3)
- BSPRY (B-box and SPRY domain containing)
- CBFA2T2 (CBFA2/RUNX1 partner transcriptional co-repressor 2)
- BDH2 (3-hydroxybutyrate dehydrogenase 2)
- CBX3 (chromobox 3)
- PTK2B (protein tyrosine kinase 2 beta)
- CRBN (cereblon)
- PHGDH (phosphoglycerate dehydrogenase)
- GADD45A (growth arrest and DNA damage inducible alpha)
- GOLGA2 (golgin A2)
- POU5F1P4 (POU class 5 homeobox 1 pseudogene 4)
- DDX19A (DEAD-box helicase 19A)
- RFC2 (replication factor C subunit 2)
- TIMP2 (TIMP metallopeptidase inhibitor 2)
- RERE (arginine-glutamic acid dipeptide repeats)
- CCKAR (cholecystokinin A receptor)
- H3C8 (H3 clustered histone 8)
- JPT2 (Jupiter microtubule associated homolog 2)
- DDX3X (DEAD-box helicase 3 X-linked)
- CCL25 (C-C motif chemokine ligand 25)
- PMAIP1 (phorbol-12-myristate-13-acetate-induced protein 1)
- DTL (denticleless E3 ubiquitin protein ligase adapter)
- CDT1 (chromatin licensing and DNA replication factor 1)
- AAGAB (alpha and gamma adaptin binding protein)
- H2BC12 (H2B clustered histone 12)
- ZNF586 (zinc finger protein 586)
- ATG12 (autophagy related 12)
- ARF6 (ARF GTPase 6)
- CD40 (CD40 molecule)
- BTBD7 (BTB domain containing 7)
- DCTN5 (dynactin subunit 5)
- ATP6V1C1 (ATPase H+ transporting V1 subunit C1)
- CLN3 (CLN3 lysosomal/endosomal transmembrane protein, battenin)
- HSP90B1 (heat shock protein 90 beta family member 1)
- ANXA2P2 (annexin A2 pseudogene 2)
- FAM149B1 (family with sequence similarity 149 member B1)
- KIAA0753 (KIAA0753)
- CYP3A43 (cytochrome P450 family 3 subfamily A member 43)
- EML3 (EMAP like 3)
- DVL1 (dishevelled segment polarity protein 1)
- DEXI (Dexi homolog)
- MELK (maternal embryonic leucine zipper kinase)
- AKR1B1 (aldo-keto reductase family 1 member B)
- GINS3 (GINS complex subunit 3)
- AHR (aryl hydrocarbon receptor)
- NREP (neuronal regeneration related protein)
- TGFB2 (transforming growth factor beta 2)
- CFDP1 (chromatin remodeling protein CFDP1)
- ADGRB2 (adhesion G protein-coupled receptor B2)
- PPWD1 (peptidylprolyl isomerase domain and WD repeat containing 1)
- LYRM1 (LYR motif containing 1)
- DYNC1LI1 (dynein cytoplasmic 1 light intermediate chain 1)

Down-regulated or lower (140):
- ABCC6 (ATP binding cassette subfamily C member 6)
- ABCC8 (ATP binding cassette subfamily C member 8)
- ACAD8 (acyl-CoA dehydrogenase family member 8)
- ACO2 (aconitase 2)
- ACOX1 (acyl-CoA oxidase 1)
- ADAM3A (ADAM metallopeptidase domain 3A (pseudogene))
- ADO (2-aminoethanethiol dioxygenase)
- ALAS1 (5'-aminolevulinate synthase 1)
- AMHR2 (anti-Mullerian hormone receptor type 2)
- ANGEL2 (angel homolog 2)
- ANGPT2 (angiopoietin 2)
- ANKRD49 (ankyrin repeat domain 49)
- AOAH (acyloxyacyl hydrolase)
- AOX1 (aldehyde oxidase 1)
- APRT (adenine phosphoribosyltransferase)
- AQP4 (aquaporin 4)
- ARHGAP11A (Rho GTPase activating protein 11A)
- ARHGAP33 (Rho GTPase activating protein 33)
- ASIC3 (acid sensing ion channel subunit 3)
- ATF4 (activating transcription factor 4)
- ATP8A1 (ATPase phospholipid transporting 8A1)
- AURKA (aurora kinase A)
- B9D2 (B9 domain containing 2)
- BCLAF1 (BCL2 associated transcription factor 1)
- CALM1 (calmodulin 1)
- CAPN10 (calpain 10)
- CCDC81 (coiled-coil domain containing 81)
- CCDC91 (coiled-coil domain containing 91)
- CCL22 (C-C motif chemokine ligand 22)
- CCL8 (C-C motif chemokine ligand 8)
- CD55 (CD55 molecule (Cromer blood group))
- CDC14A (cell division cycle 14A)
- CDC45 (cell division cycle 45)
- CDH6 (cadherin 6)
- CHERP (calcium homeostasis endoplasmic reticulum protein)
- CHIC2 (cysteine rich hydrophobic domain 2)
- CHL1 (cell adhesion molecule L1 like)
- CLSTN1 (calsyntenin 1)
- CNOT3 (CCR4-NOT transcription complex subunit 3)
- CNOT8 (CCR4-NOT transcription complex subunit 8)
- COCH (cochlin)
- COLGALT2 (collagen beta(1-O)galactosyltransferase 2)
- COPE (coat protein complex I subunit epsilon)
- COPZ1 (coat protein complex I subunit zeta 1)
- COPZ2 (coat protein complex I subunit zeta 2)
- CPNE6 (copine 6)
- CPSF7 (cleavage and polyadenylation specific factor 7)
- CRYZ (crystallin zeta)
- CSPG4 (chondroitin sulfate proteoglycan 4)
- DBH (dopamine beta-hydroxylase)
- DBP (D-box binding PAR bZIP transcription factor)
- DCAF11 (DDB1 and CUL4 associated factor 11)
- DDAH1 (dimethylarginine dimethylaminohydrolase 1)
- DECR2 (2,4-dienoyl-CoA reductase 2)
- DGCR6L (DiGeorge syndrome critical region gene 6 like)
- DHRS12 (dehydrogenase/reductase 12)
- DLG3 (discs large MAGUK scaffold protein 3)
- DNAJC6 (DnaJ heat shock protein family (Hsp40) member C6)
- DPT (dermatopontin)
- DTX2 (deltex E3 ubiquitin ligase 2)
- EID1 (EP300 interacting inhibitor of differentiation 1)
- EPB41L4B (erythrocyte membrane protein band 4.1 like 4B)
- ERBB2 (erb-b2 receptor tyrosine kinase 2)
- ETF1 (eukaryotic translation termination factor 1)
- EYA2 (EYA transcriptional coactivator and phosphatase 2)
- FNDC4 (fibronectin type III domain containing 4)
- GFPT1 (glutamine--fructose-6-phosphate transaminase 1)
- GNL3L (G protein nucleolar 3 like)
- GSTM1 (glutathione S-transferase mu 1)
- HAX1 (HCLS1 associated protein X-1)
- HBB (hemoglobin subunit beta)
- HTT (huntingtin)
- ID4 (inhibitor of DNA binding 4)
- IDH3A (isocitrate dehydrogenase (NAD(+)) 3 catalytic subunit alpha)
- IFI44L (interferon induced protein 44 like)
- IFT81 (intraflagellar transport 81)
- IGF2R (insulin like growth factor 2 receptor)
- IGFALS (insulin like growth factor binding protein acid labile subunit)
- IGFBP1 (insulin like growth factor binding protein 1)
- IL22RA1 (interleukin 22 receptor subunit alpha 1)
- IPO9 (importin 9)
- ISG20 (interferon stimulated exonuclease gene 20)
- JAK2 (Janus kinase 2)
- JMJD7 (jumonji domain containing 7)
- KDM6A (lysine demethylase 6A)
- KLHL20 (kelch like family member 20)
- KLK2 (kallikrein related peptidase 2)
- LINC00574 (long independently transcribed non-coding RNA 574)
- LINC01565 (long independently transcribed non-coding RNA 1565)
- LPCAT4 (lysophosphatidylcholine acyltransferase 4)
- LSM12 (LSM12 homolog)
- MAPKBP1 (mitogen-activated protein kinase binding protein 1)
- MRPS16 (mitochondrial ribosomal protein S16)
- NALF2 (NALCN channel auxiliary factor 2)
- NAV2 (neuron navigator 2)
- NCKAP1 (NCK associated protein 1)
- NFATC4 (nuclear factor of activated T cells 4)
- NOTCH2 (notch receptor 2)
- NPHP4 (nephrocystin 4)
- NPHS1 (NPHS1 adhesion molecule, nephrin)
- NPHS2 (NPHS2 stomatin family member, podocin)
- NTRK2 (neurotrophic receptor tyrosine kinase 2)
- NUP133 (nucleoporin 133)
- NUP98 (nucleoporin 98 and 96 precursor)
- P2RY14 (purinergic receptor P2Y14)
- PCCB (propionyl-CoA carboxylase subunit beta)
- PHC1 (polyhomeotic homolog 1)
- PIGH (phosphatidylinositol glycan anchor biosynthesis class H)
- PIK3R3 (phosphoinositide-3-kinase regulatory subunit 3)
- POLB (DNA polymerase beta)
- POP4 (POP4 ribonuclease P/MRP subunit)
- PPFIBP2 (PPFIB scaffold protein 2)
- PPIA (peptidylprolyl isomerase A)
- PPP1R3A (protein phosphatase 1 regulatory subunit 3A)
- RADX (RPA1 related single stranded DNA binding protein, X-linked)
- RALB (RAS like proto-oncogene B)
- RETREG2 (reticulophagy regulator family member 2)
- RNMT (RNA guanine-7 methyltransferase)
- RRN3 (RNA polymerase I transcription factor RRN3)
- SDHAF3 (succinate dehydrogenase complex assembly factor 3)
- SKP1 (S-phase kinase associated protein 1)
- SLC5A6 (solute carrier family 5 member 6)
- SMYD3 (SET and MYND domain containing 3)
- SPDL1 (spindle apparatus coiled-coil protein 1)
- SRC (SRC proto-oncogene, non-receptor tyrosine kinase)
- SUGCT (succinyl-CoA:glutarate-CoA transferase)
- TCF12 (transcription factor 12)
- TCF3 (transcription factor 3)
- TEAD3 (TEA domain transcription factor 3)
- TESK1 (testis associated actin remodelling kinase 1)
- TLK1 (tousled like kinase 1)
- TOP2A (DNA topoisomerase II alpha)
- TRIM2 (tripartite motif containing 2)
- WSB1 (WD repeat and SOCS box containing 1)
- ZNF132 (zinc finger protein 132)
- ZNF783 (zinc finger protein 783)
- ZNF79 (zinc finger protein 79)
- ZNHIT2 (zinc finger HIT-type containing 2)
- ZNHIT3 (zinc finger HIT-type containing 3)
- ZNHIT6 (zinc finger HIT-type containing 6)
